# Gcn5 Myc-Induced B-Cell Lymphomagenesis GSE154108 2

Organism: Mus musculus
Source: Enrichr library RNAseq Automatic GEO Signatures Mouse
Set type: genes differentially expressed between conditions of a GEO RNA-seq study

Up-regulated or higher (250):
Ppat, Ahcy, Rpl22, Ctps1, Ca12, Mthfd1l, Top2a, Rpl10a, Tmem97, Naca, Vdac1, Tomm20, Slc39a6, Srm, Zmynd19, Mthfd1, Rps27l, Alpl, Pm20d2, Eif4a-ps4, Erap1, Rpf2, Tfdp1, Mybbp1a, Lap3,
Thop1, Ranbp1, Diras2, Nifk, Zfp64, Polr1d, Bbc3, Ipo5, Nlgn2, Hint1, Gusb, Nedd4, Rpl3, Got1, Rpl4, Atp5f1b, Pgk1, Mrto4, Nap1l1, Phb1, Grn, Eef1b2, Ran, Prmt3, Got2,
Akap1, H4c1, Fasn, Tomm5, Rpl23a, Rps2, Rps3, Rpl18, Pepd, Umps, Tuba1b, Npc2, Rcc2, Polr1a, Nob1, Eef1g, Psat1, Mif, Smco4, H4c12, Rpl14, Rpl36a, Tcp1, Suclg2, H4c8,
Rpl6, Ola1, Eef1e1, Eif5a, Ruvbl1, Ipo7, Ydjc, Tkt, Pdk1, Pus7, Dkc1, Mcm6, Asns, Pgam1, Nolc1, Carmil1, Cenpv, Smyd2, Xrcc6, Rpl28-ps1, Kcnn4, Eif3l, H2bc12, Eef2, Abcc4,
Nme1, Nucleolin, Uck2, Phgdh, Cdc37, Ppan, Nhp2, Ruvbl2, Ahnak, Abce1, Agpat5, Txn1, Rps5, Wdr3, Wdr43, Rpl37rt, H1f5, Ankrd13b, Rpsa, Pfas, Plxnb2, Bri3bp, Scd2, Slc25a4, Mxd4,
Sec61b, Heatr3, Chst7, Slc19a1, Ccnd1, Nme2, Nefh, Npm1, Atic, Wdr12, Etf1, Eif1a, Ptprs, Nop2, Rack1, Abhd14a, Prodh, Cbx2, Shmt1, Ide, H3c6, Cct5, Rcc1, Gm7536, Cdca7,
Dhcr24, Pkd1l3, Gsto1, Fbl, Kars1, Hmga1, Lrrc58, Rpl15, Nsun2, Utp4, Myc, Plp2, Tsr1, Prmt5, Nutf2-ps1, Rsl1d1, Rps26, Hdgf, Hnrnpab, Sfxn1, H2bc24, Larp1, Cct8, Eif2s2, Rplp1,
Impdh2, Ppa1, Slc7a5, Gapdh, Thg1l, Ttll12, H3c11, Gcsh, Pa2g4, Rpl32, Eif2a, Twnk, Metap2, Bhlhe41, Ybx3, Aldh2, Hk2, Gnl3, Btf3, Timm23, Zfas1, Aprt, C1qbp, Apex1, H4c6,
Paics, Dstn, Rps12-ps3, Thyn1, Cct2, Glrx3, Eif2s1, Gemin5, Cdk4, Bsn, H1f1, Tarbp1, Lgals1, Kpnb1, Bzw2, Ddx21, H4c4, Dglucy, Rpl28, Uhrf1, Nop58, Rpl10-ps3, Rpl7a, Eif4b, Slc29a1,
Bdh1, Ak7, H2bc13, Pabpc4, Nol9, Acsl5, Atp5mc1, Adk, Nme4, HIST1H2AP, Cdca7l, Phpt1, Hspa9, Polr1b, Nop16, Tfap4, Ldha, Ass1, Rrp1b, Snd1, Tpi1, Pkm, Set, Mrpl42, Slc16a1

Down-regulated or lower (250):
Phip, Fbxo11, Iglv2, Cyp2d22, Itpkb, Nlrp9c, Sipa1l2, Xkrx, Tead2, L1cam, Arhgap31, Zswim6, Grap2, Zfp36, Cers4, Sh3pxd2a, Adrb2, Tank, Erp27, Srd5a3, Zc3h12a, Gpr183, Ighv1-67, Zfp608, Tnik,
Trim30b, Cmah, Fcmr, Gpr107, Plekhg2, Il4i1, Tcn2, Nacad, Lasp1, Dennd5b, Themis2, Sh2b3, Prr14, Slc12a6, Wsb2, Dusp4, H2-Q7, Hvcn1, Cnr2, Zdhhc18, Ighv4-2, Ighv8-2, Cdkn1b, Ndrg1, Ankrd12,
Loxhd1, Tesk1, Traf1, Spns2, Spred1, H2-Q6, Gimap8, Nfkb2, Magi3, Slc4a11, Slc16a7, Snx33, Dgka, Ms4a4b, Slamf1, Phlpp1, Icosl, Pxk, Wls, Itgb3, Soat1, Gsn, Nbeal1, Cnot12, Ngfr,
St8sia4, Natd1, Trp53i11, Itpr3, Btla, Rasgrp3, Arhgap6, Kcnh6, Gcnt1, Gdf11, Slc9a7, Lrif1, Cd22, Tlr1, Amd-ps3, Pigv, Amn1, Zbtb4, B3gnt8, Nfkbie, Zfp943, Chd2, Mif4gd, Ifi209, Ighv12-3,
Il21r, Kcna3, Fcamr, Phf1, Slfn8, Ca2, Stap1, Trp53inp2, Steap4, Fam13b, Kmt5b, Pou6f1, Ptk2b, Cflar, Rasgrp4, Retreg1, Tgfb1, Ptpn14, Rnf167, Tbx6, Antxr2, Zmym5, L3mbtl3, Fmnl3, Hcrtr2,
Camta2, Cdc14a, Tbc1d17, Casz1, Plekhm1, Wdr44, Arhgef1, Cd200, Ifi206, Igkv1-135, Carns1, Pgap1, Foxj2, Arid5b, Arhgap25, Il4ra, Rufy3, Neurl3, Ap5b1, Lpcat2, Gpr18, Tnfrsf13c, Cd19, Tmem127, Sec22c,
B3gnt7, Samsn1, Cic, Iglv3, Mylip, Gm5281, 4930523C07Rik, Eeig1, Nabp1, Dstyk, Tnf, I830077J02Rik, Ptprc, Bhlhe40, Abca7, Ffar1, Cbx7, Gpr174, Dnajb5, Nfkbiz, Stk17b, Egr3, Gigyf1, Khnyn, Cpeb4,
Tent5a, Zbtb18, Gm8369, Gprasp1, Rictor, Cr2, Tnfaip3, Pde7a, Ulk3, Zfp236, Pdlim7, Gimap5, Ube2l6, Sp4, Cd82, Zbtb37, H2-Q10, Cd180, Nemp2, Sat1, Klf7, Gimap9, Irak2, Helz2, Gad1,
Fgd3, Pisd-ps1, Eea1, Hivep2, Bicral, BC094916, Clcf1, Kif21b, Kmt2e, AC109138.1, Nfatc1, Ms4a6c, Phka1, Alcam, Fcgrt, Iglv1, Gm11346, Trim7, Lats2, Zswim8, H2-Q5, Zfp36l1, Ciita, Clec2d, Itsn2,
Map3k3, Fcer2a, Rad9a, Lta, Plekho1, Lmbr1l, Foxo1, Fchsd2, Lbh, Scd1, Pxdc1, Pias3, Pik3ap1, Mdfic, Pigr, Lyst, Dusp6, Gm12258, Rasgef1b, Otud1, Bcl6, Pecam1, Cd72, Xylt1, Filip1l

Study: GSE154108
